Azithromycin (hydrate)_AsPC-1
Homo sapiens, Harmonizome dataset Tahoe Therapeutics Tahoe 100M Perturbation Atlas

Azithromycin (hydrate) perturbation in AsPC-1 cell line (Tahoe Therapeutics)

Set type: drug perturbation
Association: gene-drug perturbation associations by differential expression of gene following drug perturbation
Measurement: gene expression by RNA-seq

Increased expression (100):
AKAP12, ARPC1B, ITGA2, NDRG1, EFNA5, ATP2B1, SACK1A, TXNIP, KLF6, CAB39, MT2A, CD44, RPS2, MBNL1, ARHGAP42, KCNK1, DCBLD2, PRRC2C, ABTB3, BCAR3, RPL21, BCL2L1, WWC1, CDCP1, UACA,
SEMA3C, VMP1, PSD3, ZFP36L1, AGPAT4, RPS7, PTPRF, SET, ATP13A3, MYL12B, MT1X, ASAP1, SGMS2, RPS6KA3, ETS1, HSP90AA1, TGM2, CTNNB1, RPS12, LAMA4, CAPN2, SREK1IP1, NACA, ELL2, NFAT5,
STC1, RAPGEF2, PALM2AKAP2, MYADM, DOCK5, HSP90AB1, ANP32B, DSPP, PTBP3, MSN, CALM1, EFNB2, DUSP6, ATP2B4, ZEB1, PTPN12, PAG1, S100A11, KPNA4, EXOC6B, TMF1, IRS2, DGKD, BPTF, ITGA6,
ARHGAP29, MAP4K4, ZSWIM6, ALCAM, SEPTIN9, HIPK3, RPS3, HIPK2, TNFRSF21, PIP4K2A, SON, PNN, TNFRSF6B, DAB2, IQCJ-SCHIP1, ENTPD7, PNISR, PLOD2, PTK2B, CLIP2, RPS21, GNAI2, TRIO, PABPN1, PPP1R15A

Decreased expression (100):
- SMURF1 (SMAD specific E3 ubiquitin protein ligase 1)
- FTH1 (ferritin heavy chain 1)
- F3 (coagulation factor III, tissue factor)
- LMO7 (LIM domain 7)
- DHRS9 (dehydrogenase/reductase 9)
- CD55 (CD55 molecule (Cromer blood group))
- TXNRD1 (thioredoxin reductase 1)
- TMSB10 (thymosin beta 10)
- PTMA (prothymosin alpha)
- MUC17 (mucin 17, cell surface associated)
- IGFBP3 (insulin like growth factor binding protein 3)
- BAIAP2L1 (BAR/IMD domain containing adaptor protein 2 like 1)
- ITGB1 (integrin subunit beta 1)
- ARPC1A (actin related protein 2/3 complex subunit 1A)
- YWHAZ (tyrosine 3-monooxygenase/tryptophan 5-monooxygenase activation protein zeta)
- SKAP2 (src kinase associated phosphoprotein 2)
- LMTK2 (lemur tail kinase 2)
- HMGA1 (high mobility group AT-hook 1)
- RPL35A (ribosomal protein L35a)
- EGR1 (early growth response 1)
- TPM4 (tropomyosin 4)
- TRRAP (transformation/transcription domain associated protein)
- POTEF (POTE ankyrin domain family member F)
- TMBIM1 (transmembrane BAX inhibitor motif containing 1)
- AHNAK (AHNAK nucleoprotein)
- LOC112694756 (uncharaterized LOC112694756)
- PGK1 (phosphoglycerate kinase 1)
- EGFR (epidermal growth factor receptor)
- RABGEF1 (RAB guanine nucleotide exchange factor 1)
- FTL (ferritin light chain)
- KLK10 (kallikrein related peptidase 10)
- SLC35F3 (solute carrier family 35 member F3)
- UPP1 (uridine phosphorylase 1)
- RAB1A (RAB1A, member RAS oncogene family)
- ARPC2 (actin related protein 2/3 complex subunit 2)
- FUT8 (fucosyltransferase 8)
- HERC4 (HECT and RLD domain containing E3 ubiquitin protein ligase 4)
- HSP90B1 (heat shock protein 90 beta family member 1)
- COPA (coat protein complex I subunit alpha)
- NPSR1 (neuropeptide S receptor 1)
- DDX60L (DExD/H-box 60 like)
- VIM (vimentin)
- RIOK3 (RIO kinase 3)
- APLP2 (amyloid beta precursor like protein 2)
- ERO1A (endoplasmic reticulum oxidoreductase 1 alpha)
- SPAG9 (sperm associated antigen 9)
- ANTXR2 (ANTXR cell adhesion molecule 2)
- PRSS3 (serine protease 3)
- VCAN (versican)
- POLR2A (RNA polymerase II subunit A)
- ADAM9 (ADAM metallopeptidase domain 9)
- GNAS (GNAS complex locus)
- UBE2H (ubiquitin conjugating enzyme E2 H)
- PLEC (plectin)
- SMC3 (structural maintenance of chromosomes 3)
- HSPA5 (heat shock protein family A (Hsp70) member 5)
- MORF4L2 (mortality factor 4 like 2)
- GCC2 (GRIP and coiled-coil domain containing 2)
- CEACAM6 (CEA cell adhesion molecule 6)
- MAML2 (mastermind like transcriptional coactivator 2)
- ANKIB1 (ankyrin repeat and IBR domain containing 1)
- HDLBP (high density lipoprotein binding protein)
- PMM2 (phosphomannomutase 2)
- AK1 (adenylate kinase 1)
- LDHA (lactate dehydrogenase A)
- INPP4B (inositol polyphosphate-4-phosphatase type II B)
- NCOA3 (nuclear receptor coactivator 3)
- EPS8 (EGFR pathway substrate 8, signaling adaptor)
- RABGAP1L (RAB GTPase activating protein 1 like)
- TTC3 (tetratricopeptide repeat domain 3)
- SEC31A (SEC31 homolog A, COPII component)
- PPDPF (pancreatic progenitor cell differentiation and proliferation factor)
- SP100 (SP100 nuclear body protein)
- COL17A1 (collagen type XVII alpha 1 chain)
- PTK2 (protein tyrosine kinase 2)
- SVIL (supervillin)
- CEACAM5 (CEA cell adhesion molecule 5)
- SF3B1 (splicing factor 3b subunit 1)
- RPL31 (ribosomal protein L31)
- ARFGEF2 (ARF guanine nucleotide exchange factor 2)
- USP34 (ubiquitin specific peptidase 34)
- KDM3A (lysine demethylase 3A)
- HNRNPA2B1 (heterogeneous nuclear ribonucleoprotein A2/B1)
- PDXDC1 (pyridoxal dependent decarboxylase domain containing 1)
- EZR (ezrin)
- SRRM2 (serine/arginine repetitive matrix 2)
- ATG16L1 (autophagy related 16 like 1)
- BIRC6 (baculoviral IAP repeat containing 6)
- RBM39 (RNA binding motif protein 39)
- DNAJA1 (DnaJ heat shock protein family (Hsp40) member A1)
- PTPRN2 (protein tyrosine phosphatase receptor type N2)
- KIRREL1 (kirre like nephrin family adhesion molecule 1)
- ZMYND8 (zinc finger MYND-type containing 8)
- UBA6 (ubiquitin like modifier activating enzyme 6)
- ZCCHC7 (zinc finger CCHC-type containing 7)
- TAX1BP1 (Tax1 binding protein 1)
- INPP5D (inositol polyphosphate-5-phosphatase D)
- DIAPH2 (diaphanous related formin 2)
- EIF3H (eukaryotic translation initiation factor 3 subunit H)
- PKM (pyruvate kinase M1/2)
